Nevirapine-200 mg/kg in Saline-Rat-Heart-3d
Rattus norvegicus, Enrichr library DrugMatrix

Set type: genes differentially expressed in rat or human cells and tissues after a compound
Resource: https://ntp.niehs.nih.gov/drugmatrix/

Up-regulated or higher (311):
Abcf1, Acaa2, Acadvl, Acsl1, Acsl4, Adam10, Adam15, Adamtsl4, Adh1c, Aifm1, Ak3, Akr1a1, Akt1, Alas2, Aldh3a2, Alox15, Anp32e, Anxa1, Anxa5, Apoo, Arf4, Arf5, Arid2, Arl1, Arrdc2,
Atp1b1, Atp2b1, Atp5f1c, Atp5mc1, Atp5mc2, Atp5pb, Baiap2, Bckdk, Bhlhe41, Bpnt1, Bri3, Btf3, Bzw1, Bzw2, C1qbp, Calm2, Canx, Casq2, Cavin1, Cavin3, Cblb, Ccdc141, Ccl2, Ccni, Cd48,
Cdc42, Cdc50a, Chmp5, Ciapin1, Cidea, Cnn3, Col2a1, Col5a1, Copb2, Cops9, Cox7b, Cox8b, Cpd, Cpeb4, Cpne3, Cpt1b, Cryab, Csde1, Csrp3, Cstb, Cyb561, Cyb5b, Cycs, Cyp4b1, Dab2ip,
Dars1, Dcn, Ddc, Ddi2, Dennd5a, Dgat2, Dlat, Dnaja2, Dusp3, Dusp7, Dync1i2, Dync1li2, Ece1, Echs1, Eif2s1, Eif4ebp1, Eif5, Eif5b-ps1, Entrep1, Faap24, Fam107a, Fam120a, Fam76a, Fbxo9, Fgl2,
Fhl1, Fitm2, Fkbp1a, Fkbp5, Furin, Fyttd1, Fzd5, G3bp2, Gadd45a, Gda, Gdi2, Get4, Gfm1, Glul, Gpcpd1, Hbp1, Herpud1, Hipk1, Hmga2, Hmgn3, Hmox1, Hnrnpa1, Hnrnpk, Hprt1, Hspa4,
Hspa5, Hspb6, Hspb8, Hspe1, Ibsp, Id3, Ifit1, Ifit3, Ifngr1, Irf2bpl, Irf7, Itgb1, Ivns1abp, Klf9, Klhl41, Lamb2, Ldb3, Ldha, Ldhal1, Lgals3, Lgals3bp, Lmcd1, LOC100125365, LOC120101643, LOC685548,
LOC690109, Ltbp4, Lum, Lyve1, Macrod1, Mag, Man2c1, Map2k1, Mfap5, Mfn2, Mgp, Mpc1, Mrfap1, Mrpl28, Mrps7, Mxd4, Mybpc3, Myh9, Ndrg4, Ndufa10l1, Ndufs7, Nedd4, Nedd8, Nek9, Nexn,
Nfe2l2, Nid1, Nlgn2, Nploc4, Npm1, Nr1d2, Nsa2, Nt5e, Oas1k, P4hb, Pde2a, Pdia3, Pdk4, Pdlim1, Pdlim3, Pdlim4, Pdp1, Pebp1, Pecam1, Pecr, Pfdn5, Pgk1, Phb2, Phldb1, Pitpnb,
Pklr, Plekha1, Plpp3, Pmpca, Pnpla2, Pola2, Postn, Ppfibp1, Ppp1cb, Ppp2ca, Prph, Prps1, Psma1, Psma5, Psma6, Psmb3, Psmc1, Psmc2, Psmd2, Psme2, Ptgis, Pts, Puf60, Rab11a, Rab28,
Rack1, Ramp2, Rapgef5, Rbis, Rbm10, Resf1, Rheb, Rmnd5a, Rnf10, Rnf114, Rpl10, Rpl10a, Rpl39, Rpl6, Rps15, Rpsa, Rraga, S100a9, Samd9, Samm50, Sdcbp, Sdhd, Sec11a, Selenow, Septin9,
Sertad1, Sesn1, Slain2, Slc16a1, Slc25a3, Slc25a4, Slc2a4, Smad5, Snrpb, Snw1, Snx33, Sod2, Xdh, Sox18, Sparc, Sptbn1, Srsf11, Srsf5, Stat2, Stat3, Strn4, Sub1, Suclg1, Sulf2, Swi5,
Tagln2, Tarbp2, Tcp1, Tcp11l2, Terf2ip, Tfam, Tmed2, Tmem134, Tmem222, Tmod1, Tnfrsf12a, Tnni3, Tpm4, Tpt1, Trak2, Trim72, Tsc22d1, Tsc22d3, Ttn, Txnip, Uba2, Ube2b, Ube2z, Urod, Uso1,
Usp2, Usp28, Vdac2, Wdr13, Wipf3, Wsb2, Ybx3, Ythdf3, Zeb1, Zfp330, Zfx

Down-regulated or lower (289):
Abcf2, Acadl, Acat1, Acta1, Acyp1, Adprhl1, Afg3l2, Agl, Akap17a, Akap8l, Akt2, Alas1, Anapc11, Ankmy2, Ankrd10, Anp32a, Araf, Arhgap21, Arhgdib, Arl2bp, Asic3, Atf3, Atp5f1a, Atp5mc3, Atp5mf,
Atp5po, Babam2, Bag3, Banf1, Bmal1, Bsg, Btg2, C13h1orf115, C18h18orf32, C20h6orf136, Camk2n1, Cav1, Cavin2, Ccl5, Ccl6, Ccng1, Cd74, Cdc5l, Cfl1, Chchd3, Cisd3, Ckm, Clpp, Clpx, Coa5,
Commd9, Cops6, Coq10a, Coq7, Cox10, Cox17, Cox5a, Cpt2, Crat, Crym, Cs, Ctdsp1, Cul3, Cuta, Cxxc5, Ddit4l, Depp1, Dmac1, Dnaaf9, Dnpep, Doc2g, Dsp, Dynll1, Dyrk2, Edf1,
Eef1b2, Efr3a, Egln1, Eif3h, Etfb, Fam111a, Fars2, Fblim1, Fhl2, Fmc1, Fmnl3, Fos, G0s2, Gipc2, Gja1, Glod5, Glrx3, Gpc1, Gpx3, Gstp1, Gtf2h5, Guk1, Hadh, Hadhb, Hccs,
Hcfc1r1, Hhatl, HIAT1, Hikeshi, Hk1, Hltf, Hmgn1, Hopx, Hrc, Hspa8, Htra3, Idh3g, Ier2, Igfbp5, Immt, Inpp5a, Isyna1, Itgb1bp2, Itm2c, Kcna2, Kdelr1, Kgd4, Klf4, Klf6, Kmt2b,
Kmt5a, Kpna3, Lamp1, Lamtor2, Laptm4b, Ldaf1, Ldhb, Lgals1, Lhfpl6, Lix1l, Lsp1, Luc7l2, Mat2b, Mavs, Mcee, Mdh1, Mdh2, Med1, Micos10, Miga2, Mlip, Mmp15, Mmp2, Mrpl16, Mrpl18,
Mrpl4, Mrpl42, Mrpl53, Mrps12, Mrps18a, Mrps23, Mrps24, Mrps35, Mtm1, Mtss1, Mtx2, Myadm, Myl3, Mylk3, Ndufa3, Ndufaf8, Ndufb10, Ndufb11, Ndufb5, Ndufb7, Ndufb8, Ndufs2, Ndufs6, Ndufv2, Nfib,
Nme2, Nnt, Nr0b2, Nrep, Ntmt1, Nudt4, Ola1, Otud4, Oxa1l, Pabir1, Pacc1, Pacsin2, Park7, Pcca, Phospho1, Pkdcc, Pkig, Plaat3, Plbd1, Plekhf1, Pmvk, Pnrc1, Ppp1r14c, Ppp1r18, Prdx2,
Prkar1a, Prodh1, Prp2, Prr14, Psmd4, Ptgr2, Ptp4a3, Ptpn11, Pxdn, Rarres2, Rbm22, Rbpms, Rbpms2, Rd3l, RGD1561117, RGD1561181, Rgs2, Rhoa, Rnase4, Rnf7, Rnps1, Rpl12, Rpl23, Rpl29, Rpl32,
Rpl35a, Rps10, Rps17, Rps19, Rps3a, Rrad, Rsrc2, RT1-Da, Rtl8a, Sar1b, Sdhb, Serbp1, Serf2, Sert1, Sgcb, Sh3bgr, Slc12a7, Slc35f5, Slc4a1ap, Slc6a8, Sln, Slpi, Smpd1, Son, Sorbs1,
Sorbs2, Sparcl1, St3gal6, Tcea3, Tcf4, Tfrc, Tgoln2, Tigar, Tle5, Tln1, Tmed9, Tmem14c, Tmem256, Tmem38a, Tnfsf12, Tns1, Tpm1, Tppp3, Tprg1l, Trim35, Tsen34, Tuba1b, Tubb4b, Txn1, Uqcc2,
Uqcrc2, Uqcrh, Usp5, Vdac3, Vegfa, Vezf1, Vim, Wdr83os, Ywhah, Zfand6, Zfp142, Zfp219, Zfp36, Zfp36l1
